GSE165647_5_v_7_cry2_mouse
Mus musculus (genes given as human orthologs), Harmonizome dataset RummaGEO Gene Perturbation Signatures

sample empty vector control high density âx80x93 biological replicate mefs /variation stable overexpression c myc 500 cells/well mouse embryonic fibroblasts vs sample cry2 d325h high density âx80x93 biological replicate mefs /variation stable overexpression c myc 500 cells/well mouse embryonic fibroblasts (RummaGEO, )

Study: GSE165647
Link: https://rummageo.com/term-search?q=GSE165647
Set type: gene perturbation
Association: gene-gene perturbation associations by differential expression of genes across RNA-seq samples from NCBI GEO
Measurement: gene expression by RNA-seq

Increased expression (14):
ATG9A, CD3D, CHRM2, CYP51A1, LIAT1, MB, MGARP, PFKFB3, PIK3CD, PLXNA4, SC5D, TMED6, TSGA10IP, ZCCHC3

Decreased expression (12):
- IVL (involucrin)
- ABHD2 (abhydrolase domain containing 2, acylglycerol lipase)
- ADGRF5 (adhesion G protein-coupled receptor F5)
- PDGFC (platelet derived growth factor C)
- MAP3K6 (mitogen-activated protein kinase kinase kinase 6)
- ABHD13 (abhydrolase domain containing 13)
- TNFRSF8 (TNF receptor superfamily member 8)
- TSKS (testis specific serine kinase substrate)
- TXLNA (taxilin alpha)
- SYNDIG1 (synapse differentiation inducing 1)
- TNPO2 (transportin 2)
- IL6R (interleukin 6 receptor)
